Gene list: CRCGN011_HEPG2_24H:N18
Species: Homo sapiens
Database: Harmonizome dataset Carcinogenome Chemical Perturbation Carcinogenicity Signatures
Description: 2-(4-amino-2-nitroanilino)ethanol 0.67 um perturbation at 24 h in HEPG2 (Carcinogenome)
Set type: small molecule perturbation
Association: gene-small molecule perturbation associations by differential expression of gene following small molecule perturbation
Measurement: gene expression by L1000 assay

Increased expression (28):
INPP4B, LCN2, NMU, STK10, MMP2, PEX11A, POLR1D, TIAM1, RXYLT1, CYCS, DNAJB2, CEBPD, JADE2, IKBKE, TRAM2, PSMB8, COL11A1, CSK, MAST2, SCYL3, UROS, IKZF1, CYP20A1, SMARCAL1, H1-4,
COX7B, CAVIN1, CTSB

Decreased expression (23):
- ARID5B (AT-rich interaction domain 5B)
- CCDC86 (coiled-coil domain containing 86)
- MRPS2 (mitochondrial ribosomal protein S2)
- CDC20 (cell division cycle 20)
- OXA1L (OXA1L mitochondrial inner membrane insertase)
- EIF5 (eukaryotic translation initiation factor 5)
- CAB39 (calcium binding protein 39)
- UBE3C (ubiquitin protein ligase E3C)
- TBX2 (T-box transcription factor 2)
- CDKN2A (cyclin dependent kinase inhibitor 2A)
- WASHC4 (WASH complex subunit 4)
- GDF15 (growth differentiation factor 15)
- SETBP1 (SET binding protein 1)
- TCERG1 (transcription elongation regulator 1)
- VDAC1 (voltage dependent anion channel 1)
- ZNF516 (zinc finger protein 516)
- BCKDHA (branched chain keto acid dehydrogenase E1 subunit alpha)
- HSPA4L (heat shock protein family A (Hsp70) member 4 like)
- PGRMC1 (progesterone receptor membrane component 1)
- PAGR1 (PAXIP1 associated glutamate rich protein 1)
- APIP (APAF1 interacting protein)
- UPF3B (UPF3B regulator of nonsense mediated mRNA decay)
- CENPE (centromere protein E)
